Organism: Homo sapiens
Source: Harmonizome dataset LINCS L1000 CMAP Signatures of Differentially Expressed Genes for Small Molecules
Set type: small molecule perturbation
Association: gene-small molecule associations by differential expression of gene following small molecule perturbation
Measurement: gene expression by L1000 assay

Increased expression (35):
- PIR (pirin)
- DUSP1 (dual specificity phosphatase 1)
- STX1A (syntaxin 1A)
- 1060P11.3
- CYP1B1 (cytochrome P450 family 1 subfamily B member 1)
- HMOX1 (heme oxygenase 1)
- MERTK (MER proto-oncogene, tyrosine kinase)
- KYNU (kynureninase)
- SPP1 (secreted phosphoprotein 1)
- CST1 (cystatin SN)
- CEP15 (centrosomal protein 15)
- GRB10 (growth factor receptor bound protein 10)
- AKR1C1 (aldo-keto reductase family 1 member C1)
- RAB11FIP2 (RAB11 family interacting protein 2)
- CEMIP (cell migration inducing hyaluronidase 1)
- CALCOCO2 (calcium binding and coiled-coil domain 2)
- HSPA6 (heat shock protein family A (Hsp70) member 6)
- KLHL24 (kelch like family member 24)
- WIF1 (Wnt inhibitory factor 1)
- CTSL (cathepsin L)
- SLC3A2 (solute carrier family 3 member 2)
- BTG1 (BTG anti-proliferation factor 1)
- LHFPL2 (LHFPL tetraspan subfamily member 2)
- IER5 (immediate early response 5)
- TXNRD1 (thioredoxin reductase 1)
- DNAJC6 (DnaJ heat shock protein family (Hsp40) member C6)
- CD163 (CD163 molecule)
- CHI3L1 (chitinase 3 like 1)
- STAB1 (stabilin 1)
- RGS2 (regulator of G protein signaling 2)
- SLC7A11 (solute carrier family 7 member 11)
- DDIT3 (DNA damage inducible transcript 3)
- ASS1 (argininosuccinate synthase 1)
- ATP2B1 (ATPase plasma membrane Ca2+ transporting 1)
- PCDH9 (protocadherin 9)

Decreased expression (62):
NUSAP1, MYBL2, RRM2, CENPU, COL4A2, GBP1, DPYSL2, MCM4, MCM2, LIG1, CAV2, TMEM97, CD200, SERPINE2, TPM1, TNFSF10, DHFR, ASRGL1, CCDC85B, MCM3, CCNE2, ZWINT, HELLS, COL4A1, ADD3,
BZW2, LRRC17, IL32, LMNB1, IGFBP3, RARRES2, MCM6, DTL, C3, SPARC, RFC2, TNS3, ID4, IGFBP7, LOC100505650, TMSB15A, LAMB1, SCGB2A1, CDC25A, SPDEF, CDC6, GINS1, TYMS, CDC45, MCM5,
PNMA2, PCLAF, MTHFD1, FEN1, PODXL, RRM1, PPP1R1A, GAS1, CCL2, GINS2, PEG10, PCNA

Gene set: BRD-K10882151_BO2 (inhibits RAD51)_HCC515_24.0_h_40.0_um
